# LJP005 HEPG2 24H-mitoxantrone-1.11

Organism: Homo sapiens
Source: Enrichr library LINCS L1000 Chem Pert
Set type: genes differentially expressed after treatment with a drug or compound
Resource: https://clue.io/

Up-regulated or higher (130):
- AAK1 (AP2 associated kinase 1)
- ABCA1 (ATP binding cassette subfamily A member 1)
- ABCG1 (ATP binding cassette subfamily G member 1)
- ABHD4 (abhydrolase domain containing 4, N-acyl phospholipase B)
- AKAP8L (A-kinase anchoring protein 8 like)
- AKIRIN1 (akirin 1)
- AMIGO2 (adhesion molecule with Ig like domain 2)
- AQP3 (aquaporin 3 (Gill blood group))
- AREG (amphiregulin)
- ATF3 (activating transcription factor 3)
- ATP1B1 (ATPase Na+/K+ transporting subunit beta 1)
- BASP1 (brain abundant membrane attached signal protein 1)
- BHLHE41 (basic helix-loop-helix family member e41)
- BIK (BCL2 interacting killer)
- BLCAP (BLCAP apoptosis inducing factor)
- BRD2 (bromodomain containing 2)
- BTG1 (BTG anti-proliferation factor 1)
- BTG2 (BTG anti-proliferation factor 2)
- CAPN2 (calpain 2)
- CD47 (CD47 molecule)
- CD9 (CD9 molecule)
- CDKN1A (cyclin dependent kinase inhibitor 1A)
- CEACAM6 (CEA cell adhesion molecule 6)
- CHMP1B (charged multivesicular body protein 1B)
- CKB (creatine kinase B)
- CLEC2B (C-type lectin domain family 2 member B)
- CLGN (calmegin)
- CST3 (cystatin C)
- CTSB (cathepsin B)
- CTSZ (cathepsin Z)
- CXCL13 (C-X-C motif chemokine ligand 13)
- DDB2 (damage specific DNA binding protein 2)
- DDR1 (discoidin domain receptor tyrosine kinase 1)
- DST (dystonin)
- DUSP5 (dual specificity phosphatase 5)
- DUSP6 (dual specificity phosphatase 6)
- EFNB2 (ephrin B2)
- EGFR (epidermal growth factor receptor)
- EGR1 (early growth response 1)
- EGR2 (early growth response 2)
- ELL2 (elongation factor for RNA polymerase II 2)
- FHOD3 (formin homology 2 domain containing 3)
- FNDC3B (fibronectin type III domain containing 3B)
- GABARAPL1 (GABA type A receptor associated protein like 1)
- GRN (granulin precursor)
- GSTM3 (glutathione S-transferase mu 3)
- HBEGF (heparin binding EGF like growth factor)
- HES1 (hes family bHLH transcription factor 1)
- IER5 (immediate early response 5)
- IFI27 (interferon alpha inducible protein 27)
- IGFBP3 (insulin like growth factor binding protein 3)
- IL6R (interleukin 6 receptor)
- INPP1 (inositol polyphosphate-1-phosphatase)
- IRF6 (interferon regulatory factor 6)
- ISG15 (ISG15 ubiquitin like modifier)
- JAG1 (jagged canonical Notch ligand 1)
- JUNB (JunB proto-oncogene, AP-1 transcription factor subunit)
- KDM6B (lysine demethylase 6B)
- KLF4 (KLF transcription factor 4)
- KLF5 (KLF transcription factor 5)
- KRT17 (keratin 17)
- KRT5 (keratin 5)
- KRT6A (keratin 6A)
- KRT7 (keratin 7)
- LAMA3 (laminin subunit alpha 3)
- LAMB3 (laminin subunit beta 3)
- LAMC2 (laminin subunit gamma 2)
- LIF (LIF interleukin 6 family cytokine)
- LRP10 (LDL receptor related protein 10)
- MAF (MAF bZIP transcription factor)
- MAFF (MAF bZIP transcription factor F)
- MAGEA3 (MAGE family member A3)
- MAGEA6 (MAGE family member A6)
- MAN2B1 (mannosidase alpha class 2B member 1)
- MAP7D1 (MAP7 domain containing 1)
- MEIS1 (Meis homeobox 1)
- MIR22HG (MIR22 host gene)
- MMP12 (matrix metallopeptidase 12)
- NCF2 (neutrophil cytosolic factor 2)
- NR4A3 (nuclear receptor subfamily 4 group A member 3)
- P4HA2 (prolyl 4-hydroxylase subunit alpha 2)
- PALLD (palladin, cytoskeletal associated protein)
- PERP (p53 apoptosis effector related to PMP22)
- PHF1 (PHD finger protein 1)
- PHLDA2 (pleckstrin homology like domain family A member 2)
- PLAT (plasminogen activator, tissue type)
- PLCB4 (phospholipase C beta 4)
- PMEPA1 (prostate transmembrane protein, androgen induced 1)
- POPDC3 (popeye domain cAMP effector 3)
- PTHLH (parathyroid hormone like hormone)
- RAB4A (RAB4A, member RAS oncogene family)
- RALGDS (ral guanine nucleotide dissociation stimulator)
- RHOF (ras homolog family member F, filopodia associated)
- RIOK3 (RIO kinase 3)
- RPL37A (ribosomal protein L37a)
- RPS27L (ribosomal protein S27 like)
- S100A11 (S100 calcium binding protein A11)
- S100A2 (S100 calcium binding protein A2)
- SCGB1A1 (secretoglobin family 1A member 1)
- SCNN1A (sodium channel epithelial 1 subunit alpha)
- SCPEP1 (serine carboxypeptidase 1)
- SDC4 (syndecan 4)
- SEL1L3 (SEL1L family member 3)
- SELENOP (selenoprotein P)
- SERPINB5 (serpin family B member 5)
- SERPINE1 (serpin family E member 1)
- SFN (stratifin)
- SIK1 (salt inducible kinase 1)
- SLPI (secretory leukocyte peptidase inhibitor)
- SMAD3 (SMAD family member 3)
- SNAI2 (snail family transcriptional repressor 2)
- SOX9 (SRY-box transcription factor 9)
- STC1 (stanniocalcin 1)
- TENT5A (terminal nucleotidyltransferase 5A)
- TFPI2 (tissue factor pathway inhibitor 2)
- TGM2 (transglutaminase 2)
- TICAM1 (TIR domain containing adaptor molecule 1)
- TIGAR (TP53 induced glycolysis regulatory phosphatase)
- TP53I3 (tumor protein p53 inducible protein 3)
- TP63 (tumor protein p63)
- TRIM29 (tripartite motif containing 29)
- TSKU (tsukushi, small leucine rich proteoglycan)
- TWF2 (twinfilin actin binding protein 2)
- WDR1 (WD repeat domain 1)
- WFDC2 (WAP four-disulfide core domain 2)
- XIST (X inactive specific transcript)
- YPEL5 (yippee like 5)
- ZBTB43 (zinc finger and BTB domain containing 43)
- ZC3H12A (zinc finger CCCH-type containing 12A)
- ZMAT3 (zinc finger matrin-type 3)

Down-regulated or lower (143):
- ABCE1 (ATP binding cassette subfamily E member 1)
- ACSL1 (acyl-CoA synthetase long chain family member 1)
- ARL6IP1 (ARL6 interacting reticulophagy regulator 1)
- ASNS (asparagine synthetase (glutamine-hydrolyzing))
- ASPM (assembly factor for spindle microtubules)
- ASPN (asporin)
- BEX1 (brain expressed X-linked 1)
- BIRC5 (baculoviral IAP repeat containing 5)
- BRCA1 (BRCA1 DNA repair associated)
- BUB1 (BUB1 mitotic checkpoint serine/threonine kinase)
- CBS (cystathionine beta-synthase)
- CBX3 (chromobox 3)
- CCNA2 (cyclin A2)
- CD36 (CD36 molecule (CD36 blood group))
- CD99 (CD99 molecule (Xg blood group))
- CDC20 (cell division cycle 20)
- CDC25A (cell division cycle 25A)
- CDC6 (cell division cycle 6)
- CDCA3 (cell division cycle associated 3)
- CDK1 (cyclin dependent kinase 1)
- CDKN3 (cyclin dependent kinase inhibitor 3)
- CENPA (centromere protein A)
- CENPF (centromere protein F)
- CENPU (centromere protein U)
- CEP55 (centrosomal protein 55)
- CHEK2 (checkpoint kinase 2)
- CNN3 (calponin 3)
- COBLL1 (cordon-bleu WH2 repeat protein like 1)
- COL11A1 (collagen type XI alpha 1 chain)
- COL1A1 (collagen type I alpha 1 chain)
- COL1A2 (collagen type I alpha 2 chain)
- COL5A2 (collagen type V alpha 2 chain)
- CRYBG1 (crystallin beta-gamma domain containing 1)
- DCK (deoxycytidine kinase)
- DCN (decorin)
- DDX3Y (DEAD-box helicase 3 Y-linked)
- DHFR (dihydrofolate reductase)
- DLGAP5 (DLG associated protein 5)
- DTL (denticleless E3 ubiquitin protein ligase adapter)
- EIF1AY (eukaryotic translation initiation factor 1A Y-linked)
- EIF4EBP1 (eukaryotic translation initiation factor 4E binding protein 1)
- ENPP2 (ectonucleotide pyrophosphatase/phosphodiesterase 2)
- EZH2 (enhancer of zeste 2 polycomb repressive complex 2 subunit)
- FASN (fatty acid synthase)
- FEN1 (flap structure-specific endonuclease 1)
- FOXM1 (forkhead box M1)
- GATM (glycine amidinotransferase)
- GGCT (gamma-glutamylcyclotransferase)
- GINS1 (GINS complex subunit 1)
- GINS2 (GINS complex subunit 2)
- GLUD1 (glutamate dehydrogenase 1)
- GTSE1 (G2 and S-phase expressed 1)
- HAT1 (histone acetyltransferase 1)
- HMGB2 (high mobility group box 2)
- HMGCS1 (3-hydroxy-3-methylglutaryl-CoA synthase 1)
- HMMR (hyaluronan mediated motility receptor)
- IFRD2 (interferon related developmental regulator 2)
- IGL (immunoglobulin lambda locus)
- IMPA2 (inositol monophosphatase 2)
- JCHAIN (joining chain of multimeric IgA and IgM)
- KDELR2 (KDEL endoplasmic reticulum protein retention receptor 2)
- KIF11 (kinesin family member 11)
- KIF15 (kinesin family member 15)
- KIF18B (kinesin family member 18B)
- KIF20A (kinesin family member 20A)
- KIF4A (kinesin family member 4A)
- KPNA2 (karyopherin subunit alpha 2)
- LBR (lamin B receptor)
- LMNB1 (lamin B1)
- LSM5 (LSM5 homolog, U6 small nuclear RNA and mRNA degradation associated)
- LSM6 (LSM6 homolog, U6 small nuclear RNA and mRNA degradation associated)
- LTF (lactotransferrin)
- MAD2L1 (mitotic arrest deficient 2 like 1)
- MAN1A1 (mannosidase alpha class 1A member 1)
- MAOB (monoamine oxidase B)
- MCAM (melanoma cell adhesion molecule)
- MCM10 (minichromosome maintenance 10 replication initiation factor)
- MCM2 (minichromosome maintenance complex component 2)
- MCM3 (minichromosome maintenance complex component 3)
- MCM4 (minichromosome maintenance complex component 4)
- MCM5 (minichromosome maintenance complex component 5)
- MCM6 (minichromosome maintenance complex component 6)
- MELK (maternal embryonic leucine zipper kinase)
- METRN (meteorin, glial cell differentiation regulator)
- MFAP5 (microfibril associated protein 5)
- MGP (matrix Gla protein)
- MSMO1 (methylsterol monooxygenase 1)
- MTHFD1 (methylenetetrahydrofolate dehydrogenase, cyclohydrolase and formyltetrahydrofolate synthetase 1)
- MYBL2 (MYB proto-oncogene like 2)
- NEK2 (NIMA related kinase 2)
- NME4 (NME/NM23 nucleoside diphosphate kinase 4)
- NR2F1 (nuclear receptor subfamily 2 group F member 1)
- NTRK2 (neurotrophic receptor tyrosine kinase 2)
- NUSAP1 (nucleolar and spindle associated protein 1)
- PBK (PDZ binding kinase)
- PCLAF (PCNA clamp associated factor)
- PHGDH (phosphoglycerate dehydrogenase)
- PLK1 (polo like kinase 1)
- PLK4 (polo like kinase 4)
- POLD2 (DNA polymerase delta 2, accessory subunit)
- PRC1 (protein regulator of cytokinesis 1)
- PSMA2 (proteasome 20S subunit alpha 2)
- PSMG1 (proteasome assembly chaperone 1)
- PYCR1 (pyrroline-5-carboxylate reductase 1)
- RANBP1 (RAN binding protein 1)
- RBPMS (RNA binding protein, mRNA processing factor)
- RCC1 (regulator of chromosome condensation 1)
- RFC3 (replication factor C subunit 3)
- RGS1 (regulator of G protein signaling 1)
- RNASE4 (ribonuclease A family member 4)
- RRM2 (ribonucleotide reductase regulatory subunit M2)
- SAP30 (Sin3A associated protein 30)
- SCD (stearoyl-CoA desaturase)
- SFRP1 (secreted frizzled related protein 1)
- SHLD2 (shieldin complex subunit 2)
- SHMT2 (serine hydroxymethyltransferase 2)
- SKP2 (S-phase kinase associated protein 2)
- SNX10 (sorting nexin 10)
- SPARC (secreted protein acidic and cysteine rich)
- SPC25 (SPC25 component of NDC80 kinetochore complex)
- SPON1 (spondin 1)
- SQLE (squalene epoxidase)
- STMN1 (stathmin 1)
- SUV39H1 (SUV39H1 histone lysine methyltransferase)
- THBS2 (thrombospondin 2)
- TK1 (thymidine kinase 1)
- TKT (transketolase)
- TM9SF3 (transmembrane 9 superfamily member 3)
- TMEM123 (transmembrane protein 123)
- TMEM97 (transmembrane protein 97)
- TMPO (thymopoietin)
- TOP2A (DNA topoisomerase II alpha)
- TPX2 (TPX2 microtubule nucleation factor)
- TYMS (thymidylate synthetase)
- UBE2C (ubiquitin conjugating enzyme E2 C)
- USP1 (ubiquitin specific peptidase 1)
- VCAM1 (vascular cell adhesion molecule 1)
- VCAN (versican)
- XBP1 (X-box binding protein 1)
- XPOT (exportin for tRNA)
- XYLT1 (xylosyltransferase 1)
- YKT6 (YKT6 vesicular SNARE protein)
- ZWINT (ZW10 interacting kinetochore protein)
